Organism: Homo sapiens
Source: Harmonizome dataset LINCS L1000 CMAP Chemical Perturbation Consensus Signatures
Set type: small molecule perturbation
Association: gene-small molecule associations by differential expression of gene following small molecule perturbation
Measurement: gene expression by L1000 assay

Increased expression (35):
INSIG1, ALDOC, BNIP3, KDM3A, MSMO1, GAPDH, SLC2A6, LSS, FADS1, DHCR7, SQLE, P4HA1, SCD, BNIP3L, CYP51A1, IDI1, FDPS, ACAT2, HMGCR, NSDHL, FDFT1, SPP1, LDLR, PNPLA3, BHLHE40,
NR3C1, RAPSN, PDK1, DHCR24, DUSP3, ERG28, MVD, LPIN1, SREBF2, HILPDA

Decreased expression (2):
- PMAIP1 (phorbol-12-myristate-13-acetate-induced protein 1)
- ADRB2 (adrenoceptor beta 2)

Set: BAFILOMYCIN-A1
